Organism: Homo sapiens
Source: Enrichr library LINCS L1000 Chem Pert Consensus Sigs
Set type: genes differentially expressed after treatment with a drug or compound
Resource: https://maayanlab.cloud/sigcom-lincs/#/Download

Up-regulated or higher (250):
MAF, AOPEP, LMOD1, HERC6, ROGDI, ACTG2, PFN2, RAB25, PLPP1, AQP1, TPD52L1, ABCB6, AGL, GSTT1, DDX60, RASSF2, HSPB7, PIK3R3, ID1, IRF7, FABP3, EPHX1, TNS1, HCFC1R1, SELENBP1,
MAOA, MGP, NCOA1, TRIM22, IDH2, SPOCK2, FXYD3, OAS1, SLC25A1, ADH1B, MFAP4, JCHAIN, NHERF1, IRF9, HSD17B4, SELENOP, ARMCX3, TMT1A, SLC7A7, GPC1, AKR1B10, TENT5A, PALLD, AKR1C1, HSPB8,
HMGN3, AQP3, C1S, PER3, CLIC3, MSRB2, NXN, IDI1, SYBU, PIK3C2B, PLN, AGT, OPLAH, OSR2, ABLIM1, AKR1C3, WFS1, IGFBP5, CYP4B1, IL32, LY6D, MRPS16, NCAM1, COBLL1, REEP1,
REG1A, DYNLT1, CDR2L, JUP, MB, ERBB2, ISG15, NUPR1, PIR, GADD45B, MYL9, FGFR3, CXCL14, GSTA1, MUC1, RSAD2, IFI44L, STAT1, FSTL3, BST2, MN1, RHOD, ACAT2, ATP2B4, IFIT1,
GSTM3, SERF2, SLPI, FHL1, FLRT3, TPM2, ZNF652, PDGFD, MFAP5, KRT8, CAPN1, GPNMB, ATP1B1, DHCR24, ACTA2, IFI27, CCN3, SPINK1, DNAJB2, ADIRF, FBLN1, IFI35, SULT1A1, P2RY14, TSC22D3,
MID1, CDH1, MEIS2, C1R, MAGEA3, REG3A, TTC39A, PCP4, LTBP1, RYR1, BAMBI, EPS8L2, PDLIM1, ASPN, CYP1A1, MEIS1, GSTA4, UQCR10, C1QA, TUFT1, ID3, BLVRB, CDKN1C, JPT1, DDIT4,
DES, MSRB1, IMPA2, CRIP1, GOLGA8A, TRIM29, HMGCS1, ATP1A2, ZSCAN31, SQLE, SLC6A8, LAGE3, HMOX1, DBI, CRYAB, IFIT3, TGM1, LSS, TAX1BP3, QPRT, ASS1, ZIC1, USP18, ALDH3A1, TAGLN,
CKB, MX1, GBP1, LUM, PBLD, SYNPO, PRDX2, ACKR3, CSRP2, KRT19, SPINT2, SH3BGR, IDH1, HACD2, CFD, VTCN1, LIMCH1, IFI44, CNN1, PXDC1, CADM1, ABHD4, KCNJ16, NACC2, PHACTR2,
AP1M2, UCP2, TPM1, PBX1, OLFML2A, CBS, ZHX2, IGSF3, IFI6, FILIP1L, TP53I3, NEBL, FOSL2, KRT13, CRABP2, RBP1, LIMK2, SCNN1A, TM7SF2, KRT5, CYB5A, CLEC3B, HSPB1, KRT17, AKR1C2,
COL5A1, PLXNB2, DAG1, PDCD4, SEMA6A, CXCL12, CFB, SCD, CLU, PPIC, NEFM, PEBP1, TRIM16, SLC24A3, QKI, PPP1R3C, SULT1A2, SH3BGRL, KRT16, C3, BLNK, FOLR1, TNNC1, MVP, MATN2

Down-regulated or lower (249):
HOMER1, CCND1, SEMA3A, SOX9, CHST1, CHST15, SORL1, ARHGEF2, MCUB, IER3, NLE1, ADORA2B, PTPRN2, DCBLD2, PTX3, ADAM28, SPRY1, FOS, ACOX2, MAD2L1, DDX10, SRPX2, SNED1, CHL1, ETV4,
TSC22D1, CST1, ENPP1, F2R, CXCL1, EGR3, NFE2L3, HOXB6, SERPIND1, G0S2, MYB, EMP3, DUSP4, CXCL8, NRGN, STX1A, HSPA8, DOCK4, SERPINA1, UBE2S, COL6A1, CST4, BHLHE41, RGS4, HMGA1,
TNFRSF12A, RSL24D1, PPA1, SERPINE2, TUBB2A, SLC20A1, PHC2, TFF3, IRS2, STK17A, TMEM70, ELK3, TNFRSF21, IL20RA, BCL10, VEGFC, CHI3L1, ITPR3, PHLDA2, GYPC, TGFA, SFRP1, IRS1, MET, PRNP,
GDF15, ITGA2, SCGB2A2, SYNJ2, ARSJ, MAFF, RGS2, ANO1, LCK, PTPN12, HBEGF, CSGALNACT1, IPO5, STC1, HK2, NAMPT, BCL2A1, F2RL1, NAV3, CXCL3, TFPI2, DNMBP, AZGP1, WWTR1, PLAT,
DKK1, MYO10, MGLL, PCSK1, STK39, HMGA2, SMAD3, STEAP1, DUSP5, FOXA2, KDSR, SPRED2, EPHA2, CNIH3, MMP9, EFHD2, TSPAN5, LAMC2, MCL1, YRDC, KCNN4, KLF6, PRMT1, NPAS2, IGF2BP3,
ODC1, UAP1, BDNF, UTP18, FJX1, MMP1, NUDT11, LIF, NPTX2, SLC35F2, IGFBP1, DLK1, HOXB2, GLRX, PLAU, SRPX, CSNK1E, TSPAN8, SCGB1D2, IFNGR2, GSAP, TOP1, SRPK1, CHST2, AGR2,
CEMIP, SPRY4, PTPRE, SRGN, SLC14A1, FAM3C, OSBPL3, TFPI, NPM3, CLDN10, TIMM9, PLXNA1, TFF1, TIMP1, TLR4, HEATR1, ETV1, BCAR3, GEM, BZW1, PRSS3, DPYD, MYC, MLPH, CSGALNACT2,
IPO7, GNG11, ENC1, COL6A3, MAP4K4, CNIH1, PLEK2, SLCO4A1, ANKRD28, ETV5, ITGA6, VNN1, EGR1, PDE4B, AGPAT5, CTNNAL1, TGFB1, PRKCH, NT5E, EREG, SMURF2, S100A12, EVI2A, TRPV2, RAPGEF5,
AREG, PAEP, RGS17, EIF5A, TM4SF1, PHLDA1, ENOPH1, CXCL2, PLA2G7, FOSL1, MMD, EMP1, CDCP1, SATB2, TRIB1, AKT3, CD55, PITPNC1, DUSP6, F5, AMPD3, PLAUR, EGR2, CCL20, ALDH1A3,
HSD11B1, EIF1AX, GSTO1, IER2, INPP1, SLC35G2, FXYD5, SH2B3, CEP170, NRP1, POPDC3, ITGB5, MUC5B, ZNF586, ITGA10, SPRY2, CAPN2, TRIB2, SMOX, PNP, TMEM158, PDP1, PMAIP1, DUSP2

Gene set: PD-184352
